Set: CPC006 HT29 6H-bml-259-80.0
Species: Homo sapiens
Database: Enrichr library LINCS L1000 Chem Pert
Set type: genes differentially expressed after treatment with a drug or compound
Resource: https://clue.io/

Up-regulated or higher (33):
- AKR1B1 (aldo-keto reductase family 1 member B)
- ALDH3A2 (aldehyde dehydrogenase 3 family member A2)
- ALG12 (ALG12 alpha-1,6-mannosyltransferase)
- ATP2A3 (ATPase sarcoplasmic/endoplasmic reticulum Ca2+ transporting 3)
- BRD3OS (BRD3 opposite strand)
- BTBD7 (BTB domain containing 7)
- CCDC30 (coiled-coil domain containing 30)
- CCND2 (cyclin D2)
- CEP76 (centrosomal protein 76)
- CFAP68 (cilia and flagella associated protein 68)
- DDX28 (DEAD-box helicase 28)
- GUF1 (GTP binding elongation factor GUF1)
- HLA-DRA (major histocompatibility complex, class II, DR alpha)
- HTR5A (5-hydroxytryptamine receptor 5A)
- ITCH (itchy E3 ubiquitin protein ligase)
- ITGB5 (integrin subunit beta 5)
- KCND3 (potassium voltage-gated channel subfamily D member 3)
- LAMA2 (laminin subunit alpha 2)
- NPR1 (natriuretic peptide receptor 1)
- NR4A2 (nuclear receptor subfamily 4 group A member 2)
- OR7A5 (olfactory receptor family 7 subfamily A member 5)
- PCLAF (PCNA clamp associated factor)
- PGGT1B (protein geranylgeranyltransferase type I subunit beta)
- PIGF (phosphatidylinositol glycan anchor biosynthesis class F)
- PLCE1 (phospholipase C epsilon 1)
- PRDM4 (PR/SET domain 4)
- PTMA (prothymosin alpha)
- PTPRC (protein tyrosine phosphatase receptor type C)
- PWP1 (PWP1 homolog, endonuclein)
- SH3BP5 (SH3 domain binding protein 5)
- TBC1D1 (TBC1 domain family member 1)
- TOX4 (TOX high mobility group box family member 4)
- ZNF821 (zinc finger protein 821)

Down-regulated or lower (65):
- ABCB9 (ATP binding cassette subfamily B member 9)
- ABCC6 (ATP binding cassette subfamily C member 6)
- ADAMTS2 (ADAM metallopeptidase with thrombospondin type 1 motif 2)
- ADD3 (adducin 3)
- AICDA (activation induced cytidine deaminase)
- AKT3 (AKT serine/threonine kinase 3)
- APAF1 (apoptotic peptidase activating factor 1)
- APPBP2 (amyloid beta precursor protein binding protein 2)
- ARHGEF40 (Rho guanine nucleotide exchange factor 40)
- ARMC8 (armadillo repeat containing 8)
- ASB1 (ankyrin repeat and SOCS box containing 1)
- ATF6 (activating transcription factor 6)
- ATM (ATM serine/threonine kinase)
- ATP5MJ (ATP synthase membrane subunit j)
- B3GALT1 (beta-1,3-galactosyltransferase 1)
- BABAM2 (BRISC and BRCA1 A complex member 2)
- BECN1 (beclin 1)
- BFAR (bifunctional apoptosis regulator)
- BLOC1S1 (biogenesis of lysosomal organelles complex 1 subunit 1)
- BMP7 (bone morphogenetic protein 7)
- BTN3A1 (butyrophilin subfamily 3 member A1)
- CAMLG (calcium modulating ligand)
- CAPN1 (calpain 1)
- CCL22 (C-C motif chemokine ligand 22)
- CCZ1 (CCZ1 vacuolar protein trafficking and biogenesis associated)
- CD84 (CD84 molecule)
- CDC42 (cell division cycle 42)
- CEBPB (CCAAT enhancer binding protein beta)
- CHIC2 (cysteine rich hydrophobic domain 2)
- COMMD4 (COMM domain containing 4)
- COPS8 (COP9 signalosome subunit 8)
- CRB1 (crumbs cell polarity complex component 1)
- CTTN (cortactin)
- DAG1 (dystroglycan 1)
- DEGS1 (delta 4-desaturase, sphingolipid 1)
- DSG2 (desmoglein 2)
- EBP (EBP cholestenol delta-isomerase)
- ELAVL1 (ELAV like RNA binding protein 1)
- ESRRA (estrogen related receptor alpha)
- FGF18 (fibroblast growth factor 18)
- FOXO4 (forkhead box O4)
- GATA3 (GATA binding protein 3)
- GPATCH3 (G-patch domain containing 3)
- GPR25 (G protein-coupled receptor 25)
- HDGFL3 (HDGF like 3)
- HESX1 (HESX homeobox 1)
- HROB (homologous recombination factor with OB-fold)
- ICAM3 (intercellular adhesion molecule 3)
- IFNA2 (interferon alpha 2)
- ITGB5 (integrin subunit beta 5)
- LSR (lipolysis stimulated lipoprotein receptor)
- MAP3K4 (mitogen-activated protein kinase kinase kinase 4)
- OXCT1 (3-oxoacid CoA-transferase 1)
- PSME2 (proteasome activator subunit 2)
- RALB (RAS like proto-oncogene B)
- RASA1 (RAS p21 protein activator 1)
- RPN1 (ribophorin I)
- RPS6KA1 (ribosomal protein S6 kinase A1)
- SEC61A2 (SEC61 translocon subunit alpha 2)
- SOX11 (SRY-box transcription factor 11)
- SQOR (sulfide quinone oxidoreductase)
- STAT5B (signal transducer and activator of transcription 5B)
- TP53BP1 (tumor protein p53 binding protein 1)
- WASF3 (WASP family member 3)
- ZC2HC1C (zinc finger C2HC-type containing 1C)
